Organism: Homo sapiens
Source: Harmonizome dataset Tahoe Therapeutics Tahoe 100M Perturbation Atlas
Set type: drug perturbation
Association: gene-drug perturbation associations by differential expression of gene following drug perturbation
Measurement: gene expression by RNA-seq

Increased expression (100):
GBE1, RAD51B, NPAS3, TOX, EFNA5, SOX5, CTNNA2, RERE, DST, ZNF292, PABPC1, PARD3, HNRNPA2B1, LRBA, PNN, EEF1G, NR4A3, RPL13A, RPL23, EEF1A1, DNAJC5, GRID2, RPS3, SLC2A3, WSB1,
NEBL, HNRNPA1, RPS13, RPL3, RPS8, KMT2C, RPL17-C18orf32, CAMTA1, RPL26, SLF1, KTN1, DSCAM, TBC1D9B, PTK2, RPL37A, NR5A2, YEATS2, PTCH1, NGLY1, ZNF160, TTC28, RPS11, RBFOX2, ZFP36L1, TBL1X,
EIF4B, EGLN1, LDHA, ATRN, ANKRD36, SFPQ, RPS29, RPL9, RBM25, HNRNPR, CABIN1, CHSY1, AUTS2, PDK3, RPL18, AKAP13, ARB2A, HNRNPU, UBC, PRKCE, PCBP2, HMGA1, KDM4B, TENM2, NFIA,
PFKFB3, RPL21, RFLNA, GSE1, TET1, RPS12, RPL36A, RNF220, CSDE1, PALS2, RPS25, NUP58, PGK1, BNIP3, VEGFC, ATP11A, PFN1, CNNM2, RPL5, DNAJC6, DDHD1, DIDO1, AGAP1, SRPK2, POLR2A

Decreased expression (100):
SCD, GNAS, HSP90AA1, ACTG1, MATR3, GAPDH, RPLP1, LOC112694756, PDE4D, RIGI, KDM3A, VDAC1, EIF4G3, SOX4, ERBB4, FBXO11, GJA1, ITGB1, ZFAND3, TAF1D, NFE2L2, TMSB10, RHOA, IARS1, APBB2,
VCL, NF1, RPLP0, GNB1, DNAH14, ARL6IP1, STAT1, CELF2, ARHGAP32, BACH2, HSPD1, SEMA3D, PNRC1, HSPA5, SLIT2, CCT4, IPO7, TMEM41B, CTNNA3, FNBP1L, HMGB1, ARPC2, RPS28, RBM28, RPS4X,
DCDC2, ADGRG6, EIF4G2, SETX, HDLBP, NFAT5, BLTP2, KPNB1, BZW1, PARP14, CCDC47, CDC73, MCTP1, DDX5, PAFAH1B1, ZNF33A, SLC25A36, CRK, RBM39, KNL1, SETD5, LARS1, RPS20, SPIDR, TMEM123,
KHDRBS1, TMX3, ITFG1, ZSWIM6, PPHLN1, MAP3K2, TUBB, ANKHD1, CCDC88A, DNAJA1, DHX15, RPL31, MAPK8, MED13, RSRC1, TXNRD1, KMT2A, CALM2, PJA2, KIAA0319L, CANX, RAB10, PUM2, HSP90B1, E2F3

Gene set: Almonertinib (mesylate)_C-33 A
Almonertinib (mesylate) perturbation in C-33 A cell line (Tahoe Therapeutics)
